Organism: Homo sapiens
Source: Enrichr library LINCS L1000 Chem Pert
Set type: genes differentially expressed after treatment with a drug or compound
Resource: https://clue.io/

Up-regulated or higher (16):
APLNR, CA4, CBX3, COPS8, CORO1A, CRISP1, DDR2, ELP4, FRS2, GPD2, HDAC6, PTK2B, STK10, SULT1E1, TCF12, ZNF821

Down-regulated or lower (2):
ATF4 KIR3DL1

Set: CPC005 MCF7 24H-bibu 1361 dihydrochloride-10.0
